Gene set: CPC007 VCAP 6H-ncgc00183401-01-10.0
Species: Homo sapiens
Database: Enrichr library LINCS L1000 Chem Pert
Set type: genes differentially expressed after treatment with a drug or compound
Resource: https://clue.io/

Up-regulated or higher (11):
- CNOT3 (CCR4-NOT transcription complex subunit 3)
- DTX2 (deltex E3 ubiquitin ligase 2)
- CNOT8 (CCR4-NOT transcription complex subunit 8)
- TAF6 (TATA-box binding protein associated factor 6)
- NOX4 (NADPH oxidase 4)
- XBP1 (X-box binding protein 1)
- OR10J1 (olfactory receptor family 10 subfamily J member 1)
- IL12A (interleukin 12A)
- SLC27A3 (solute carrier family 27 member 3)
- HMOX1 (heme oxygenase 1)
- NPAS2 (neuronal PAS domain protein 2)

Down-regulated or lower (13):
- FN1 (fibronectin 1)
- APEH (acylaminoacyl-peptide hydrolase)
- HDLBP (high density lipoprotein binding protein)
- ATXN7L1 (ataxin 7 like 1)
- ATP6V0C (ATPase H+ transporting V0 subunit c)
- HESX1 (HESX homeobox 1)
- HADHB (hydroxyacyl-CoA dehydrogenase trifunctional multienzyme complex subunit beta)
- HRH3 (histamine receptor H3)
- ALDH6A1 (aldehyde dehydrogenase 6 family member A1)
- HSD17B12 (hydroxysteroid 17-beta dehydrogenase 12)
- FOXG1 (forkhead box G1)
- C2 (complement C2)
- TMEM97 (transmembrane protein 97)
